Organism: Homo sapiens
Source: Harmonizome dataset NIBR DRUG-seq U2OS MoA Box Gene Expression Profiles
Set type: drug perturbation
Association: gene-drug perturbation associations by differential expression of gene following drug perturbation
Measurement: gene expression by RNA-seq

Increased expression (5):
RPL41, CHRNB2, APRT, KRT18, VAPA

Decreased expression (3):
- PNRC2 (proline rich nuclear receptor coactivator 2)
- MARK4 (microtubule affinity regulating kinase 4)
- POGK (pogo transposable element derived with KRAB domain)

Gene list: BC-07-FZ32_0.01uM
Dose=0.01uM, PF-573228, Inhibitor of fibronectin-directed migration;Co-Inducer of apoptosis in pancreatic cancer;FAK inhbitor targeting PTK2 (Novartis, 11612883)
Link: https://pubchem.ncbi.nlm.nih.gov/compound/11612883
